Organism: Homo sapiens
Source: Harmonizome dataset Tahoe Therapeutics Tahoe 100M Perturbation Atlas
Set type: drug perturbation
Association: gene-drug perturbation associations by differential expression of gene following drug perturbation
Measurement: gene expression by RNA-seq

Increased expression (100):
HMGA2, SEMA3C, PDE4D, HSP90AA1, NLGN1, ACTG1, ROBO2, YAP1, PDGFC, SEMA3A, ZSWIM6, RAB7A, TENM3, PCDH7, RPS12, RRM2, LRRTM4, HDAC9, DCBLD2, HIVEP2, MARCHF4, INTS6, POTEF, IMMP2L, RPL37A,
TAS2R14, SFPQ, RASAL2, ANKS1B, BCHE, PPP6R3, MSRB3, RPS8, DPYD, AREG, RIMS2, WWOX, LRMDA, TBCA, FTL, VTI1A, RPS23, KPNA4, CCSER1, LRPPRC, BRD2, DENND5A, SETD5, CMSS1, SNCA,
HERC4, CELF2, EPHA6, RCOR1, MBD5, CMIP, COMMD10, ATP5F1B, PFN1, NEGR1, NAALADL2, CCN2, NHSL1, PRKCE, RPS26, ERBB4, APLP2, PITPNC1, RBM19, TTC17, ADIPOR2, AEBP2, XRCC5, RPL23, SERTAD2,
RABGAP1L, PCDH9, PRH1, KCNQ5, TRIO, HELLS, CRIM1, PMEPA1, L3MBTL4, ASPH, ARID1B, KIAA0232, PPP1R9A, ADGRG6, ZNF644, MGAT4C, ZFAND3, PSMA7, HSPA8, NECTIN3, SIPA1L1, TFPI, EIF4G2, CNOT1, PSMD14

Decreased expression (100):
VIM, ALDH1A1, SLC2A3, HSP90B1, PTMA, AHNAK, GAPDH, ANXA1, KPNB1, IFIH1, TPI1, HSPA5, EHBP1, TMEM123, CALM2, MKI67, TMEM41B, PABPC1, PEG10, TXNRD1, NPM1, KIF5B, VMP1, KDM3A, PGK1,
XPO1, MDM2, GARS1, TOP2A, ERRFI1, EGLN1, ITGB1, H1-0, CUBN, CAVIN1, CLDN1, LMO7, EIF4B, ZNF217, S100A6, JMJD1C, MATR3, RSL1D1, PPP2R2A, FAM162A, CXADR, PTGES3, SLC38A2, EPRS1, SLC38A1,
RAD21, NF1, EEF2, MTHFD2, YWHAZ, ECT2, SCD, HNRNPU, PRKCI, PJA2, ARL6IP1, NCAPD2, NAMPT, NCOR1, SBNO1, GJA1, ACTR2, KLF6, CCT4, SLC25A36, SF3B2, HNRNPA2B1, KHDRBS1, MAP1B, LARS1,
PREPL, ARL5B, WSB1, MYL12A, SEPTIN7, MMP12, TCERG1, SPAG9, PHLDA1, PIK3CB, LOC112694756, HSPD1, BCAS3, NPEPPS, BIRC6, CARD16, ENO1, NARS1, TM4SF1, TNFRSF10B, TUT4, FBXO11, NEK7, BRWD3, TFDP2

Gene list: Cysteamine (hydrochloride)_A-427
Cysteamine (hydrochloride) perturbation in A-427 cell line (Tahoe Therapeutics)
